# KCNC1

Organism: Homo sapiens
Source: Harmonizome dataset LINCS L1000 CMAP CRISPR Knockout Consensus Signatures
Set type: gene perturbation
Association: gene-gene associations by differential expression of gene A following perturbation of gene B
Measurement: gene expression by L1000 assay

potassium channel, voltage gated Shaw related subfamily C, member 1. This gene encodes a member of a family of integral membrane proteins that mediate the voltage-dependent potassium ion permeability of excitable membranes. Alternative splicing is thought to result in two transcript variants encoding isoforms that differ at their C-termini. These isoforms have had conflicting names in the literature: the longer isoform has been called both "b" and "alpha", while the shorter isoform has been called both "a" and "beta" (PMIDs 1432046, 12091563). [provided by RefSeq, Oct 2014] (NCBI Entrez Gene Database, 3746)

Increased expression (249):
S100P, CHP1, ADGRG6, CSTA, PRR7, GABRP, CAST, CXCL1, JAG1, BAMBI, PROM1, ALDH1A1, TNFSF10, RB1, CXCL5, FABP7, GASK1B, TCN1, NDRG2, PDK4, CA2, F12, ALCAM, DEFB1, F3,
DNAJC6, TGFBR2, PRAME, MPO, PLK1, SERPINA3, TLR4, TPPP3, MARCKS, FCGBP, SLC22A4, EIF5, COL9A3, PTP4A1, KCNJ16, RELB, S100A10, RCBTB2, MAGEA4, FAM171A1, MAGEA3, HEY1, MAGEA12, COL15A1, RNASE2,
SGK1, SORBS2, IRF6, NDFIP1, DEPP1, STATH, FOXC1, SERPINB2, MICB, TUBB2A, CEMIP, FGFR3, EHF, CMAHP, LCN2, EFNA1, SATB2, GNA13, EIF5A, CXCL8, HSPA6, HSPA2, ATP6V1A, CPD, HMGCS2,
MAP4K4, CCL14, SYNM, CXCL2, SERPINB3, SMPDL3A, H1-2, ACTA2, CD14, CXCL6, SVIL, GATA6, TGFA, SOSTDC1, MUC4, TKTL1, SLC39A9, CXCL3, UGT2B28, MT1HL1, ST13, MT1F, PMP2, ACVR1B, PRR4,
ITGA6, TMOD3, PRG2, SORBS3, TFF1, CYFIP1, CAB39, USP3, MT1X, MGAM, MAL, KLK10, HIPK3, ELL2, ADH1C, H1-10, EEF1A2, ABCG2, TXNIP, IL1R2, CRELD2, RCAN1, SELE, MYO1B, EHBP1,
TANK, AGPS, ACVR2A, MT1G, SCAMP1, GRB14, ATP2B1, CDH2, MAP1LC3B, SAMHD1, MSMB, DDB2, THBS1, WFDC2, KLF4, SPAG6, LGALS4, ALDH3B1, CALCRL, MLF1, DKK1, PRNP, ASCL1, VNN1, PTHLH,
PIGR, PLEKHB1, CETN2, TMEM231, PPARGC1A, ADAM28, RHOB, DRC9, IRS2, HMOX1, TMEM176A, PDE4B, PTBP3, AKT3, KLHL24, POSTN, RGS10, GSN, C3AR1, GBA3, CLCA4, RGCC, FOSL2, COG7, SCRG1,
MYOF, RELN, EPAS1, SCARB2, KRT14, RRAD, PRCP, IVNS1ABP, HSPA1A, PELI2, HSPB1, HSP90B1, ME2, KLF3, IQCK, KRT15, MEF2A, MNAT1, ELK3, SLC3A1, MUC5AC, BAG3, ME1, APOBEC3B, PADI2,
EN1, GLUL, SERPINB8, RARRES1, WNT5A, PLPPR1, ADD3, KRT5, ACTG2, GRIA2, TFCP2L1, GRAMD1C, GMDS, CD93, MTUS1, DDX11, ZIC1, VWF, HSD11B2, FGB, ARHGEF28, EAPP, DAZAP2, AFF4, C1orf54,
PRKAA1, TMEM176B, SPAG1, IGF1R, GAD1, GLCE, NBR1, PLCB1, MAPRE1, ERGIC3, COL2A1, MAFB, ELF5, PRB4, CD4, PRB1, BBOX1, RAI14, APLP1, FNDC3B, GLUD1, KIF1B, GOLGA5, SLPI

Decreased expression (250):
SIRT3, CXCL14, RPS4Y1, TLCD3A, G0S2, PRDX2, WT1, CHI3L1, BST2, PRKCB, HOPX, ZNF589, GLS, CRABP2, CD320, GUSBP3, SEMA3C, DNAJA3, IFI44L, PTN, COMP, OPN3, PCP4, SLC7A8, IL2RB,
SCG5, ELN, PTGIS, RBM26, HPGD, CCDC86, LCK, BANK1, MYBL1, IFITM1, TGFBR3, LOXL1, MFAP4, CDC20, FSTL1, LY6E, CCL4, DDX10, ASS1, CADM1, MEIS2, ABHD6, THYN1, ACAD8, COL4A3,
DHRS2, DEGS1, FIS1, GGCT, LAMP5, SPON2, LRP8, ICMT, CCNF, THBS4, LDOC1, ALOX15B, GZMB, SIM2, PPIC, POLR2L, MN1, LOX, TRIM14, PIP4K2A, THY1, MSANTD2, REXO2, ADGRG2, AUTS2,
DPP4, CNTNAP2, SRPRA, ITM2A, PLXNC1, PAX5, SFRP4, MICU2, SCAF4, MRPL17, ATP8A1, OAS1, NAA40, DPAGT1, RAPSN, ALDH2, CD99, NDUFB6, NCAPD3, EIF1AY, N4BP2L2, HOXA10, COLEC12, ATP8A2, FEN1,
POLR3K, SFRP1, TPBG, RHOBTB2, GOLGA8A, CTDSPL, MDK, HAUS3, CBX5, TMEM164, SERPINB9, SC5D, MOXD1, HTR3A, STUB1, PLAAT3, ZBTB20, KANK2, PLCXD1, SFN, CTSZ, PLIN2, CXCL13, CELF2, CUX1,
PLCB3, RPA3, CADPS2, S100PBP, CCZ1B, PTPRCAP, PAK1IP1, SLC75A1, KIF14, PTGDS, CTSW, KDM5D, MPG, DEAF1, TBC1D16, GREM1, COL4A5, CD52, CDC7, CORO2A, COL6A3, FEZ1, SKP2, STK10, IFITM2,
ZNF12, CAMP, AMH, TARP, ACSL5, NANOG, NSUN5P1, TUBG1, PPARG, ACADVL, ABCC3, TRAPPC4, PPL, SH3BGRL, UCHL1, DUSP2, ZDHHC6, OGN, ABHD17A, ZNF593, MSN, KLRK1, IL11RA, ANKRD11, GAL,
MYD88, SEPTIN10, CHRDL1, NBL1, CLGN, TGFB1I1, PIGG, IGFBP6, IGF1, CITED1, LPCAT1, PLA2G12A, IQGAP2, AKR1B1, ZNF22, SLC38A1, ZNF692, TRAF5, EIF3B, RAB8A, CTSK, WSB1, LEF1, PRKDC, FCMR,
DNMT1, SORL1, GJA1, SUV39H1, ZMYND8, TIMM9, PNISR, SLC46A3, RFTN1, GPR18, MRPS34, HLA-C, NDNF, SKIC2, STK25, MRPS16, KLRD1, VAMP1, NUP210, TSPAN5, CAD, PJA1, DBF4, NKTR, COX8A,
CKS2, CERK, PWWP3A, THOC2, OAS3, DCK, APOC1, HSDL2, ISLR, CANT1, CBR4, HMG20B, PDGFRL, GNG11, KMT2A, ZNF91, NUP43, QPRT, GSDME, HMGB1, NDUFS8, SLC2A1, SLC15A3, ZNF117, ACP6

Link: https://ncbi.nlm.nih.gov/gene/3746
